AE-97-TS20_10uM
Homo sapiens, Harmonizome dataset NIBR DRUG-seq U2OS MoA Box Gene Expression Profiles

Dose=10uM, Nicorandil, Natriuretic peptide receptor A agonist;Nitrate;Vasodilator;K(ATP) Channel Activators targeting NPR1 (Novartis, 47528)

Link: https://pubchem.ncbi.nlm.nih.gov/compound/47528
Set type: drug perturbation
Association: gene-drug perturbation associations by differential expression of gene following drug perturbation
Measurement: gene expression by RNA-seq

Increased expression (3):
- DAD1 (defender against cell death 1)
- TMSB10 (thymosin beta 10)
- RPS16 (ribosomal protein S16)
